Organism: Homo sapiens
Source: Harmonizome dataset PerturbAtlas Signatures of Differentially Expressed Genes for Gene Perturbations
Set type: gene perturbation
Association: gene-gene perturbation associations by differential expression of gene A following perturbation of gene B
Measurement: gene expression by RNA-seq

Increased expression (10):
LDLRAD2, CLVS1, ERAP1, KRR1, PLD4, GNGT1, CAPN12, TSPAN18, TRABD2A, TMEM120B

Decreased expression (3):
GRIP2, HLCS, SGCE

Gene set: Perturb_508_KO_PAF1_ERP136917
KO perturbation targeting PAF1 in A549 cell line (Study accession: ERP136917) (PerturbAtlas)
